Set: lincomycin-2380
Species: Homo sapiens
Database: Harmonizome dataset CMAP Signatures of Differentially Expressed Genes for Small Molecules
Set type: small molecule perturbation
Association: gene-small molecule associations by differential expression of gene following small molecule perturbation
Measurement: gene expression by microarray

Increased expression (99):
RUNX1, ZNF609, SELPLG, E2F4, MRTFB, FEZ2, PROCR, ANKRD13C-DT, SLC35G2, CILK1, RPS4Y1, RANBP3, PRR14L, HNF1B, NMT2, RCN3, CYP4A22, GOSR2, PECR, RB1, CNNM2, FOXC1, RECQL5, ABAT, ARID3B,
USP2, MRPS18C, HYAL3, ARRB2, INPP5K, NFIX, GSDME, MINDY2, SIGLEC7, MTMR8, SIGLEC8, SCAMP5, SULT2B1, CIB2, ICA1, RBM26, CRMP1, OR2H2, TPP1, NAP1L2, EPX, SLC6A8, MYLK, MAP2K5, SPRR1A,
SAFB, NOTCH4, PRDM12, VWA1, CRIM1, RAB3GAP2, CSF2, HIPK3, HPCAL4, TBC1D8, AMFR, PLCG1, SHFL, IGLJ3, RWDD3, SNCA, ACSBG2, INPP5D, IFIT5, CDH8, NR2F1, TIMP2, CALM1, PLA2G7, MMP24,
SUGP1, MYO1B, H4C3, RBM34, FCGR2C, GABRB2, ZNF668, ARHGAP35, FHL1, ADARB1, TBC1D9, TSC22D3, NOL3, NR6A1, FST, KHK, CCSER2, H1-4, CCDC106, ATP10A, SLC17A7, CUL4B, EEA1, MDM2

Decreased expression (99):
- SNRPN (small nuclear ribonucleoprotein polypeptide N)
- GPR27 (G protein-coupled receptor 27)
- SLC66A1 (solute carrier family 66 member 1)
- SOX12 (SRY-box transcription factor 12)
- ZNF747 (zinc finger protein 747)
- ANKFY1 (ankyrin repeat and FYVE domain containing 1)
- RNF122 (ring finger protein 122)
- MYL5 (myosin light chain 5)
- CRY2 (cryptochrome circadian regulator 2)
- LRP5 (LDL receptor related protein 5)
- ZNF276 (zinc finger protein 276)
- NOD1 (nucleotide binding oligomerization domain containing 1)
- USB1 (U6 snRNA biogenesis phosphodiesterase 1)
- DOC2A (double C2 domain alpha)
- CISH (cytokine inducible SH2 containing protein)
- ACP6 (acid phosphatase 6, lysophosphatidic)
- TSPAN32 (tetraspanin 32)
- MTMR12 (myotubularin related protein 12)
- FHOD1 (formin homology 2 domain containing 1)
- ADA2 (adenosine deaminase 2)
- CDK20 (cyclin dependent kinase 20)
- BHLHE41 (basic helix-loop-helix family member e41)
- TKFC (triokinase and FMN cyclase)
- ABTB2 (ankyrin repeat and BTB domain containing 2)
- BAHD1 (bromo adjacent homology domain containing 1)
- HAMP (hepcidin antimicrobial peptide)
- ALS2CL (ALS2 C-terminal like)
- TXLNG (taxilin gamma)
- ZNF862 (zinc finger protein 862)
- KCTD20 (potassium channel tetramerization domain containing 20)
- NR1H2 (nuclear receptor subfamily 1 group H member 2)
- DOK3 (docking protein 3)
- L2HGDH (L-2-hydroxyglutarate dehydrogenase)
- SLC12A7 (solute carrier family 12 member 7)
- KLK15 (kallikrein related peptidase 15)
- CDA (cytidine deaminase)
- PTCD2 (pentatricopeptide repeat domain 2)
- LRFN4 (leucine rich repeat and fibronectin type III domain containing 4)
- C22orf46P (chromosome 22 open reading frame 46, pseudogene)
- CPTP (ceramide-1-phosphate transfer protein)
- NAG18
- ARMC6 (armadillo repeat containing 6)
- RPAP2 (RNA polymerase II associated protein 2)
- GRIP2 (glutamate receptor interacting protein 2)
- AMT (aminomethyltransferase)
- FBXL15 (F-box and leucine rich repeat protein 15)
- VIPAS39 (VPS33B interacting protein, apical-basolateral polarity regulator, spe-39 homolog)
- CPNE7 (copine 7)
- RIPK1 (receptor interacting serine/threonine kinase 1)
- ASB13 (ankyrin repeat and SOCS box containing 13)
- MTA2 (metastasis associated 1 family member 2)
- FCHO1 (FCH and mu domain containing endocytic adaptor 1)
- TINF2 (TERF1 interacting nuclear factor 2)
- ANKRD40 (ankyrin repeat domain 40)
- KLK5 (kallikrein related peptidase 5)
- GNL3LP1 (G protein nucleolar 3 like pseudogene 1)
- GLCE (glucuronic acid epimerase)
- UCN (urocortin)
- H2AC14 (H2A clustered histone 14)
- VNN2 (vanin 2)
- RAC3 (Rac family small GTPase 3)
- MXD3 (MAX dimerization protein 3)
- ERCC4 (ERCC excision repair 4, endonuclease catalytic subunit)
- TRAIP (TRAF interacting protein)
- LAX1 (lymphocyte transmembrane adaptor 1)
- MTHFSD (methenyltetrahydrofolate synthetase domain containing)
- LIG4 (DNA ligase 4)
- POM121 (POM121 transmembrane nucleoporin)
- EMILIN2 (elastin microfibril interfacer 2)
- DHRS3 (dehydrogenase/reductase 3)
- TBC1D2 (TBC1 domain family member 2)
- TMEM254 (transmembrane protein 254)
- SIGIRR (single Ig and TIR domain containing)
- PYCR3 (pyrroline-5-carboxylate reductase 3)
- CTAGE9 (CTAGE family member 9)
- ATP7B (ATPase copper transporting beta)
- TMEM53 (transmembrane protein 53)
- ZFP37 (ZFP37 zinc finger protein)
- CASZ1 (castor zinc finger 1)
- CAPN5 (calpain 5)
- C3 (complement C3)
- C5AR1 (complement C5a receptor 1)
- DGAT1 (diacylglycerol O-acyltransferase 1)
- GEMIN8 (gem nuclear organelle associated protein 8)
- STUM (stum, mechanosensory transduction mediator homolog)
- FAM50B (family with sequence similarity 50 member B)
- FCGRT (Fc gamma receptor and transporter)
- CCT6B (chaperonin containing TCP1 subunit 6B)
- DDN (dendrin)
- IL1RAPL2 (interleukin 1 receptor accessory protein like 2)
- YIPF1 (Yip1 domain family member 1)
- ABHD17B (abhydrolase domain containing 17B, depalmitoylase)
- F5 (coagulation factor V)
- BCORL1 (BCL6 corepressor like 1)
- POLM (DNA polymerase mu)
- RPS6KB2 (ribosomal protein S6 kinase B2)
- GPR65 (G protein-coupled receptor 65)
- TMC7 (transmembrane channel like 7)
- POR (cytochrome p450 oxidoreductase)
